# LJP009 HEPG2 24H-CGP-60474-3.33

Organism: Homo sapiens
Source: Enrichr library LINCS L1000 Chem Pert
Set type: genes differentially expressed after treatment with a drug or compound
Resource: https://clue.io/

Up-regulated or higher (95):
- ADD3 (adducin 3)
- ADIRF (adipogenesis regulatory factor)
- ALDH1A3 (aldehyde dehydrogenase 1 family member A3)
- AMFR (autocrine motility factor receptor)
- ASAH1 (N-acylsphingosine amidohydrolase 1)
- ASPN (asporin)
- ATP2B1 (ATPase plasma membrane Ca2+ transporting 1)
- BLTP2 (bridge-like lipid transfer protein family member 2)
- BSCL2 (BSCL2 lipid droplet biogenesis associated, seipin)
- CCL8 (C-C motif chemokine ligand 8)
- CD3D (CD3 delta subunit of T-cell receptor complex)
- CDKN1C (cyclin dependent kinase inhibitor 1C)
- CKB (creatine kinase B)
- CLU (clusterin)
- CMC4 (C-X9-C motif containing 4)
- COL2A1 (collagen type II alpha 1 chain)
- COL3A1 (collagen type III alpha 1 chain)
- COL5A2 (collagen type V alpha 2 chain)
- CPVL (carboxypeptidase vitellogenic like)
- CRTAP (cartilage associated protein)
- CUL4B (cullin 4B)
- CXCL10 (C-X-C motif chemokine ligand 10)
- CYBRD1 (cytochrome b reductase 1)
- DRAP1 (DR1 associated protein 1)
- ECI1 (enoyl-CoA delta isomerase 1)
- EGR1 (early growth response 1)
- ELOB (elongin B)
- ENPEP (glutamyl aminopeptidase)
- ENSA (endosulfine alpha)
- EPCAM (epithelial cell adhesion molecule)
- F8 (coagulation factor VIII)
- FMO2 (flavin containing dimethylaniline monoxygenase 2)
- FOLR1 (folate receptor alpha)
- GAA (alpha glucosidase)
- GDE1 (glycerophosphodiester phosphodiesterase 1)
- GM2A (ganglioside GM2 activator)
- GNS (glucosamine (N-acetyl)-6-sulfatase)
- GPM6A (glycoprotein M6A)
- GSTP1 (glutathione S-transferase pi 1)
- GUK1 (guanylate kinase 1)
- HSPB8 (heat shock protein family B (small) member 8)
- IDS (iduronate 2-sulfatase)
- IFI30 (IFI30 lysosomal thiol reductase)
- IFITM1 (interferon induced transmembrane protein 1)
- IFITM2 (interferon induced transmembrane protein 2)
- IL7R (interleukin 7 receptor)
- ISYNA1 (inositol-3-phosphate synthase 1)
- ITPR1 (inositol 1,4,5-trisphosphate receptor type 1)
- KCNJ2 (potassium inwardly rectifying channel subfamily J member 2)
- LAGE3 (L antigen family member 3)
- LAMP2 (lysosome associated membrane protein 2)
- LDOC1 (LDOC1 regulator of NFKB signaling)
- LRBA (LPS responsive beige-like anchor protein)
- LTBP1 (latent transforming growth factor beta binding protein 1)
- MAN2B1 (mannosidase alpha class 2B member 1)
- MAN2B2 (mannosidase alpha class 2B member 2)
- MDFIC (MyoD family inhibitor domain containing)
- METRN (meteorin, glial cell differentiation regulator)
- MGP (matrix Gla protein)
- MT1F (metallothionein 1F)
- MT1M (metallothionein 1M)
- MXI1 (MAX interactor 1, dimerization protein)
- NEBL (nebulette)
- NR1D2 (nuclear receptor subfamily 1 group D member 2)
- NR4A2 (nuclear receptor subfamily 4 group A member 2)
- NUPR1 (nuclear protein 1, transcriptional regulator)
- NXT2 (nuclear transport factor 2 like export factor 2)
- P4HTM (prolyl 4-hydroxylase, transmembrane)
- PLS3 (plastin 3)
- POLR2L (RNA polymerase II, I and III subunit L)
- POSTN (periostin)
- PPARG (peroxisome proliferator activated receptor gamma)
- PPT1 (palmitoyl-protein thioesterase 1)
- PSMB9 (proteasome 20S subunit beta 9)
- RBP1 (retinol binding protein 1)
- RGS10 (regulator of G protein signaling 10)
- RHOV (ras homolog family member V)
- RPA3 (replication protein A3)
- SCARB2 (scavenger receptor class B member 2)
- SCPEP1 (serine carboxypeptidase 1)
- SERPINA1 (serpin family A member 1)
- SERPING1 (serpin family G member 1)
- SHC1 (SHC adaptor protein 1)
- SLC39A8 (solute carrier family 39 member 8)
- SPINT2 (serine peptidase inhibitor, Kunitz type 2)
- STC1 (stanniocalcin 1)
- STXBP2 (syntaxin binding protein 2)
- TCTN1 (tectonic family member 1)
- TMEM47 (transmembrane protein 47)
- TSPAN31 (tetraspanin 31)
- TSPAN6 (tetraspanin 6)
- TTC39A (tetratricopeptide repeat domain 39A)
- TUSC3 (tumor suppressor candidate 3)
- WARS1 (tryptophanyl-tRNA synthetase 1)
- WIF1 (Wnt inhibitory factor 1)

Down-regulated or lower (97):
- ADGRG6 (adhesion G protein-coupled receptor G6)
- AKR1B10 (aldo-keto reductase family 1 member B10)
- ARG1 (arginase 1)
- ATP1B1 (ATPase Na+/K+ transporting subunit beta 1)
- BAX (BCL2 associated X, apoptosis regulator)
- BPHL (biphenyl hydrolase like)
- BTBD3 (BTB domain containing 3)
- CCL20 (C-C motif chemokine ligand 20)
- CCNA2 (cyclin A2)
- CCNB2 (cyclin B2)
- CDC20 (cell division cycle 20)
- CDC25A (cell division cycle 25A)
- CDK1 (cyclin dependent kinase 1)
- CEBPA (CCAAT enhancer binding protein alpha)
- CHORDC1 (cysteine and histidine rich domain containing 1)
- CLTA (clathrin light chain A)
- CLTC (clathrin heavy chain)
- DNAJA1 (DnaJ heat shock protein family (Hsp40) member A1)
- DNAJB1 (DnaJ heat shock protein family (Hsp40) member B1)
- FASTKD5 (FASTK mitochondrial RNA regulator 5)
- FERMT1 (FERM domain containing kindlin 1)
- GINS1 (GINS complex subunit 1)
- GLDC (glycine decarboxylase)
- GOLT1B (golgi transport 1B)
- GSPT2 (G1 to S phase transition 2)
- HEATR1 (HEAT repeat containing 1)
- HMGCS1 (3-hydroxy-3-methylglutaryl-CoA synthase 1)
- HMOX1 (heme oxygenase 1)
- HSPA1A (heat shock protein family A (Hsp70) member 1A)
- HSPA8 (heat shock protein family A (Hsp70) member 8)
- HSPH1 (heat shock protein family H (Hsp110) member 1)
- ID2 (inhibitor of DNA binding 2)
- IDI1 (isopentenyl-diphosphate delta isomerase 1)
- IER5 (immediate early response 5)
- IGFBP4 (insulin like growth factor binding protein 4)
- IGKV1-5 (immunoglobulin kappa variable 1-5)
- IGKV4-1 (immunoglobulin kappa variable 4-1)
- IVNS1ABP (influenza virus NS1A binding protein)
- JCHAIN (joining chain of multimeric IgA and IgM)
- JMJD6 (jumonji domain containing 6, arginine demethylase and lysine hydroxylase)
- KLK10 (kallikrein related peptidase 10)
- KLK11 (kallikrein related peptidase 11)
- KRT14 (keratin 14)
- LDLR (low density lipoprotein receptor)
- LTF (lactotransferrin)
- MAFF (MAF bZIP transcription factor F)
- MARCKS (myristoylated alanine rich protein kinase C substrate)
- MED17 (mediator complex subunit 17)
- MELK (maternal embryonic leucine zipper kinase)
- MKI67 (marker of proliferation Ki-67)
- MRPS2 (mitochondrial ribosomal protein S2)
- MTUS1 (microtubule associated scaffold protein 1)
- MYC (MYC proto-oncogene, bHLH transcription factor)
- NFIL3 (nuclear factor, interleukin 3 regulated)
- NFKBIA (NFKB inhibitor alpha)
- NOP56 (NOP56 ribonucleoprotein)
- NR1H2 (nuclear receptor subfamily 1 group H member 2)
- NUP62 (nucleoporin 62)
- PCNA (proliferating cell nuclear antigen)
- PLK1 (polo like kinase 1)
- PLP1 (proteolipid protein 1)
- PNP (purine nucleoside phosphorylase)
- POU2AF1 (POU class 2 homeobox associating factor 1)
- PRP4K (pre-mRNA processing factor kinase PRP4K)
- PTPRZ1 (protein tyrosine phosphatase receptor type Z1)
- PUF60 (poly(U) binding splicing factor 60)
- RAE1 (ribonucleic acid export 1)
- RNF38 (ring finger protein 38)
- RRM2 (ribonucleotide reductase regulatory subunit M2)
- RRP1B (ribosomal RNA processing 1B)
- S100A7 (S100 calcium binding protein A7)
- S100P (S100 calcium binding protein P)
- SCAND1 (SCAN domain containing 1)
- SERPINB2 (serpin family B member 2)
- SERPINB3 (serpin family B member 3)
- SERPINB4 (serpin family B member 4)
- SLC38A2 (solute carrier family 38 member 2)
- SMAD7 (SMAD family member 7)
- SNRPB (small nuclear ribonucleoprotein polypeptides B and B1)
- SNRPB2 (small nuclear ribonucleoprotein polypeptide B2)
- TCP1 (t-complex 1)
- TGFBI (transforming growth factor beta induced)
- TGFBR2 (transforming growth factor beta receptor 2)
- TIMM9 (translocase of inner mitochondrial membrane 9)
- TLE1 (TLE family member 1, transcriptional corepressor)
- TM4SF1 (transmembrane 4 L six family member 1)
- TUBB2A (tubulin beta 2A class IIa)
- TUBB3 (tubulin beta 3 class III)
- TUBB4B (tubulin beta 4B class IVb)
- TXLNA (taxilin alpha)
- TYMS (thymidylate synthetase)
- UQCRFS1 (ubiquinol-cytochrome c reductase, Rieske iron-sulfur polypeptide 1)
- USP22 (ubiquitin specific peptidase 22)
- VCAN (versican)
- XBP1 (X-box binding protein 1)
- YTHDF1 (YTH N6-methyladenosine RNA binding protein F1)
- ZFP36L2 (ZFP36 like 2 zinc finger CCCH-type)
